alpha-yohimbine-6274
Homo sapiens, Harmonizome dataset CMAP Signatures of Differentially Expressed Genes for Small Molecules

Set type: small molecule perturbation
Association: gene-small molecule associations by differential expression of gene following small molecule perturbation
Measurement: gene expression by microarray

Increased expression (97):
ABCD1 ADTRP AHI1 APC APP ARHGDIB ARHGEF10 BCAS1 BLTP1 BPGM CCDC87 CCL2 CCRL2 CD70 CDHR2 CHKB CLN5 COL6A1 CPQ CYP1A1 DEF6 DLX2 DNAI2 DYRK2 ENPEP
FYB1 GMEB1 GRM1 HDAC5 HOXC8 INHBA INPP5J ITGB6 IZUMO4 JMJD4 KAT8 KCNJ1 KCNK12 KLHL22 KRT16 KRT31 LILRB2 LYN MAP4 MARK4 MBNL2 MTCL2 NCKAP1 NDST1 NEDD9
NPFFR1 NSD3 NT5E OGFR PAX8 PCDHGA1 PDGFB PLEKHM1 PLPPR2 PLSCR3 PLXNC1 PMS2P2 PRKACA PRKCA PTK6 PVT1 RAPSN RIMS2 RNASE2 RNF2 SCN1B SEMA3F SERPINI2 SLC11A1 SMTN
SNAPC5 SRC SRRT STEAP4 SULT1B1 TBX5 TGFB2 TRAK1 TRD TTBK2 TTC33 TTLL5 TUBA3C UBE3A UGT2B15 UPF3A ZBTB48 ZNF165 ZNF222 ZNF440 ZNF639 ZNF768

Decreased expression (98):
POLH, FOXC1, TBCCD1, ZDHHC14, FAM86C1P, CNNM4, OSMR, SLC68A1, PLK1, ACTL8, IGFBP4, PIM2, ZNF770, FA2H, DDIT3, BPHL, DSCAM, RHOBTB1, SLC17A5, COX6A2, LNPEP, SUPT3H, ZBTB24, APBB3, MC1R,
FAAP100, RAB11FIP5, DNAJB2, MYO1E, TFF2, APPL2, ZC3H3, CHMP7, WDR3, S100A4, RFTN1, ASB13, EEF1A2, INO80D, EPHX1, GIT2, OPA3, FERRY3, KMT5A, ACTR8, NPY5R, ZNHIT2, PCGF1, KPTN, PODXL,
PGBD5, C5AR2, VPS33A, TIMM50, MYBL1, SLC22A5, MBTD1, KATNBL1, MITF, RASGRP1, BAX, RBL1, RNF126P1, CAPRIN2, ZNF816, XRCC3, AAAS, ASPHD1, FUZ, EGR3, DDX54, MEIS2, ZSCAN26, CBX4, LAMA3,
CXCL12, PDZK1, PADI1, POLR1B, SLC20A2, IER3IP1, BSG, PHACTR4, CIDEB, ITPRID2, TXLNG, SOX3, MVD, FAM30A, HIRA, SDAD1, KLHDC3, MACROH2A2, FAM184A, FBXW12, PYGB, STC2, HLA-DRB1
